Organism: Homo sapiens
Source: Harmonizome dataset NIBR DRUG-seq U2OS MoA Box Gene Expression Profiles
Set type: drug perturbation
Association: gene-drug perturbation associations by differential expression of gene following drug perturbation
Measurement: gene expression by RNA-seq

Increased expression (4):
MYL12B PPDPF TNNT1 IFI27L2

Decreased expression (7):
JPT1 BTN2A1 DPY19L1 ANP32E RABGAP1 COXFA4 TOP3A

Gene list: AD-02-XI19_1uM
Dose=1uM, 1-[4-(Dimethylamino)phenyl]-3-(1,5-naphthyridin-4-yl)urea, Orexin 1 receptor antagonist targeting HCRT (Novartis, 9821207)
Link: https://pubchem.ncbi.nlm.nih.gov/compound/9821207
